Organism: Homo sapiens
Source: Harmonizome dataset LINCS L1000 CMAP Chemical Perturbation Consensus Signatures
Set type: small molecule perturbation
Association: gene-small molecule associations by differential expression of gene following small molecule perturbation
Measurement: gene expression by L1000 assay

Increased expression (200):
DDIT4, SHMT2, CEBPG, HSPA6, NFKBIE, MARK2, TRIB3, MCL1, TOLLIP, SPHK1, SLC3A2, PPP4C, CARS1, HERPUD1, PLK3, STC2, XBP1, IL36R, LGALSL, HSPA5, HMOX1, CEBPB, TLE3, BHLHE40, PPP1R15A,
BAG3, MXD4, EIF4EBP1, ADAM15, TSC22D3, AP5Z1, KLF3, STK16, IFNGR2, TNFRSF12A, SDF2L1, NAB2, SH3TC1, SERPINA3, EMP1, CREB3, PDAP1, ATF4, NFKBIA, ZNF343, IL17RC, KRT75, PPIB, CLDN18, MPDU1,
HYAL4, RRP7A, RELB, CYP51A1, MIA, TMEM208, GEM, TCP11L1, SNAI1, CTNNB1, ANGPT2, LDLR, CD59, ATF3, PRNP, KLF6, SLC6A9, YIPF2, DPM2, FASN, CCT5, OPRK1, ZNF408, NADK, UBFD1,
PLVAP, RAC3, ZFPL1, PCSK6, HSPB1, TRMT1, SLURP1, HPCAL1, ZNF557, SERTAD2, HSPH1, SERPINE1, ANXA10, DNAJA4, UBE2M, CDSN, ELL2, TAGLN2, NR4A3, MARCHF6, ARF5, IL36RN, KRT9, KLHL12, VEGFA,
PLXNA2, PNP, GOSR2, KRT34, FGF22, PEA15, INHBA, GADD45G, AAMP, CALML5, PIP5K1A, KRT33A, NPM3, TIMM23, COXFA4L2, TOM1, NINJ1, PHLDA2, FOXD1, CACYBP, COL9A3, DNAJB9, AHSA1, MVD, TNFRSF4,
SDF4, CRIP2, CHORDC1, TM4SF5, CALCRL, MAGOH, PER1, TAF1C, RPL3L, TRAF4, RIPOR1, KCNG1, CHCHD2, RGS2, APH1A, CDC37, MCOLN3, MSX1, SNN, BCL6, SLC9D1, DDA1, CDKN1A, GRK2, PMVK,
MAP3K10, TPRA1, ZNF614, FOSL1, ATP6V0C, CAPN6, MYC, ISG20, NOS3, OAZ1, BET1L, POLR3D, PFDN2, DNAJC7, CNBP, CCL1, MRPS18A, TCHH, PGAP6, IGFBP3, CCDC85C, TRIM25, VPS37B, TESC, ULBP2,
ATP6V1F, CACNA1F, DYRK3, SEL1L3, GNG4, MPV17, NR0B2, NEU1, SHC1, P4HB, BCAS4, ESM1, BCL2L11, R3HDM4, ZNHIT1, PRMT1, AMBN, DUSP2, CST6, FZD8, FABP7, COL11A2, FCMR, DHCR7, POPDC3

Decreased expression (218):
S100PBP, BUB1, NDRG3, AURKA, NDC80, TOP2A, RTF1, ATP5F1A, BPTF, USP48, ARHGAP11A, PTPN4, NFS1, KIF20A, MIS18BP1, SYNRG, POLD3, ASPM, PLCB4, FASLG, C2orf68, BAZ2B, DNA2, NCAPD3, HLTF,
CENPF, GSPT2, TARDBP, CEP43, DGLUCY, PIK3CG, MSH6, NANOG, TMEM35A, GOLGA8A, BRD8, MPHOSPH9, XCL1, KIF11, BTN3A1, GZMA, KIF20B, BTN3A3, TAF4, ADA, SLC27A3, TBC1D31, BUB1B, PTGDR, CCNB1,
ITGA4, SPDL1, PPP2R2B, MBOAT2, WT1, GBP1, RACGAP1, SNX1, ATP10B, CCDC25, BTN3A2, CEP192, SATB1, CKAP2, KIF2C, CCNF, UBA7, SUOX, HMMR, AMT, DMXL1, PTPRD, EPS15, LUC7L3, MID1,
C2CD5, KPNA2, ZMYM3, PLEK, RAD54B, INTS8, GOLGA8H, EXOSC10, MMP2, GTSE1, PSRC1, AKAP7, ERCC6L, VPS13C, L1TD1, RALGAPA1, APPBP2, RPA1, KIF18B, FEN1, PSG1, EHD3, C5orf15, SP4, CELF2,
MFHAS1, PRC1, RPS6KC1, CLASP2, TRAF5, ADGRL2, ETV7, LUZP1, VDAC3, KIF15, VAMP1, DPYSL3, RIC8B, GIMAP4, TYMS, ICMT, ELF2, AUTS2, GZMK, LARS2, CDC7, WDR44, MNDA, RECK, MAN2A2,
PHIP, GPSM2, STS, CDK13, IDO1, KIAA0586, ZFC3H1, NDN, CERK, STIL, PDZRN4, PHF20, ZNF257, CKAP5, GCA, LY75, ZMYM4, PBX1, NUP107, LANCL1, SF3B3, ZEB2, TASOR, FBXO5, CENPI,
MTMR9, CEP55, XPNPEP2, PNISR, CCDC81, POLQ, UNC5C, NGLY1, DALRD3, NOL11, ZCCHC24, BBS9, EXTL2, DUT, SACM1L, FNBP1, NCAPG2, CDYL, ERBB4, KCND1, SALL2, SLC35E2B, GPR157, ZWINT, WNT2B,
MAGEF1, MTR, GAL3ST4, KIF4A, AP5M1, WFS1, DRD1, KIF2A, NKG7, PCMT1, ZNF174, DIPK1A, RRM2, CDCA8, CDC23, VPS33A, SKP2, DHRS1, GZMB, GMPR, CCL4, RNF144A, SYNGR1, GVINP1, HMGN3,
TRIM58, JADE1, ZNF318, RAB22A, CD244, FAM20B, IL2RB, GPR153, PIK3R4, TARP, TRIM52, FSCN1, E2F8, CXCL6, PIK3CD, ULK2, CFTR, MEIS1

Set: BRD-A94659883
